Lamin Lncrnas Network Heart GSE135288 1
Mus musculus, Enrichr library RNAseq Automatic GEO Signatures Mouse

Study: GSE135288
Set type: genes differentially expressed between conditions of a GEO RNA-seq study

Up-regulated or higher (250):
2310061I04Rik, Aak1, Ago2, Ankrd52, Apc, Arhgap42, Arid1a, Arid1b, Asap1, Asb15, Ash1l, Atf7, Atn1, Atp11b, Atxn2l, B4galt6, Baz2a, BC005537, Bcl9l, Bicra, Bmpr2, Brd4, Camta2, Castor2, Casz1,
Cbl, Ccnk, Cdc73, Chd9, Cherp, Cic, Clec16a, Cnot6, Cnot6l, Cobll1, Cpeb2, Cramp1, Creb3l1, Crebbp, Ctdnep1, Ctif, Ddx6, Dhx9, Diaph1, Dlg5, Dlgap4, Dot1l, Dvl3, Efna5, Eif1,
Eif4ebp2, Ep300, Ep400, Epas1, Epm2aip1, Esrrg, Fam168a, Fam98b, Fbxo11, Fcho2, Fem1c, Foxk1, Frs2, Fus, Gal3st3, Gatad2b, Gm12439, Gm12895, Gm12896, GM17555, Gm20716, GM21897, Gm37515, Gm42785, Gm43540,
Gnao1, Gpc4, Greb1l, Gria3, Gsdme, Gse1, Gsk3b, Hcfc1, Helz, Hipk1, Hipk2, Hivep1, Hivep3, Hmbox1, Hnrnpa3, Hnrnpul2, Huwe1, Inf2, Ino80d, Inpp4a, Iqsec1, Ireb2, Kansl1, Kat6a, Kdm6b,
Kmt2a, Kmt2c, Kmt2d, Kmt2e, Lnpep, Lpp, Lrrc58, Lrrc8a, Lrrc8c, Maml1, Mapre3, Mast4, Mbd6, Med14, Mical2, Mlxip, Mospd3, mt-Nd4, mt-Nd5, mt-Nd6, Mtss2, N4bp2, Naa15, Naca, Nav2,
Ncoa6, Ncor2, Nf1, Nfat5, Nfatc1, Nfatc2, Nfib, Nfic, Nfix, Nipbl, Notch2, Nova2, Npc1, Nr1d1, Nsd3, Nup214, Pabpc1, Palld, Parp4, Parvb, Patl1, Pcbp2, Pcdhga12, Pcdhgb6, Pds5b,
Peak1, Peg10, Phactr4, Phc3, Pitpnb, Plagl1, Pogz, Polr2a, Pom121, Ppargc1a, Ppl, Ppp2r2a, Ppp2r5e, Prdm2, Prkce, Pkd1, Proser1, Prr12, Prrc2a, Prrc2b, Prrc2c, Ptgr3, Ptpn14, Ptpn23, Ptprf,
Pum2, Qser1, R3hdm1, R3hdm2, Raph1, Raver1, Rbms2, Rere, Rfx7, Ripor1, RP23-385F3.1, RP23-402O17.1, Rps6ka3, Samd4b, Scaf4, Sec24a, Sec24b, Setd1b, Sh3bp4, Sipa1l3, Slc39a9, Slc60a1, Slc9a1, Sorbs2, Sos1,
Spen, Spon1, Spop, Spred2, Srcap, Srrm2, Stambp, Ston1, Stox2, Syncrip, Synj1, Tbc1d14, Tbc1d15, Tbx20, Tcf7l1, Tcf7l2, Tead1, Tet3, Tmem131, Tnks, Tram2, Ube2k, Ubqln2, Ubr4, Usf3,
Uso1, Usp34, Vamp2, Wasl, Wdfy3, Wipf2, Wipf3, Wnk1, Xirp1, Xylt1, Ylpm1, Zbtb20, Zbtb33, Zbtb34, Zbtb39, Zbtb44, Zfhx3, Zfp592, Zfp609, Zfp703, Zfp871, Zmat3, Zmiz1, Zmiz2, Sp2

Down-regulated or lower (250):
Trex1, Cby1, Vhl, Ndufa10, Hsd17b4, Coq2, Klhl8, Mgmt, Ndufaf2, Rangrf, Ggct, Trappc6a, Phb1, Tmem161a, Gm10175, As3mt, Mrpl28, Fitm2, Pex6, Amacr, Tesc, Rnf215, Ing4, Psma4, Smdt1,
Gadd45a, Ndufc1, Mrps7, Mrps15, Dctn3, Jak3, Mrpl49, Rpl7l1, D2hgdh, Gpr137, Sdhc, Nit2, Dll1, Fbf1, Atp5pb, Tmem88, Psmg2, Cyb561, Trim21, Chmp1a, Mmachc, Dnaja3, Aasdh, Apip, Ppp1r3d,
Timm21, Lrpprc, Ifrd2, Mrpl38, Knop1, Apool, A930018M24Rik, Arl2, Aagab, Uqcr11, Lmna, Timmdc1, Wbp1, Tor1b, Gm7367, Psmb10, Vps26c, Nol3, Nudt6, Emc10, Fdxr, Plgrkt, Ptcd3, Cox15, Acadvl,
Gfm1, Gm6158, Galm, Fahd1, Ssbp4, Lynx1, Abhd11, Tmem160, Trim72, Mrpl18, Mppe1, Tmem143, Clpp, Pfdn6, Fos, Naxe, Ccdc9b, Mpi, Sybu, Psmb7, Art1, Fgf16, C130074G19Rik, Pmpcb, Ckm,
Get3, Dlat, Nudt7, Idh1, BC023105, Ano8, Uba7, Tcf15, Rapgef4, Qsox2, Cdnf, Yae1d1, Hadhb, Lonp1, Akr1b10, Ociad1, Ndufs8, Mmab, Rab1b, Oat, Zfta, Epm2a, Tmco1, Slc25a19, Gabarap,
Slc28a2, Spr, Timcc, Gatb, Scp2, Tspan7, Lmod3, Ca7, Mrpl44, Gtf3a, Cisd3, Slc60a2-ps2, Hlx, Rpp21, Txndc15, Mrpl21, Gbp9, Pebp1, Comt, Msrb2, Stmn1, Msra, Dcps, Pisd, Ndufb7,
Magix, Mecr, Sar1b, Prelid3b, Ier2, Coq9, Ndufs2, Ube2m, Stoml2, Myct1, Cox7a2l, Ndufb5, Parp10, Cog4, Rxrg, Gpt, Gpt2, Gm17971, Cyb5rl, Mpnd, Uckl1, Pdrg1, Stap2, Plin2, Ak2,
Swap70, Stom, Psmd8, Acad11, Fh1, Prdx5, Tufm, Osgepl1, Saraf, Slc26a10, Kbtbd13, Leng9, 2510039O18Rik, Ky, Rnf181, Emc3, Angptl4, Lrfn4, Ushbp1, Ndufs3, Zfp955b, Dnajc15, Suox, Glo1, Tspyl4,
Acad8, Exoc3l, Orai3, Gcsh, Ndufs5, Mrpl4, Edf1, BC005624, Mrpl34, Parp3, Pdf, Hsd3b7, Uqcr10, Capns1, Cactin, Gatd3a, Cldn5, Suclg2, Ndufb8, Galk1, Lamtor4, Sdhb, Pgk1, Tysnd1, Atp5po,
Slc47a1, Eci1, Acat1, Zfp617, Lbh, Ggta1, Agtrap, Vars2, Bcl6b, Hmbs, Cdk5, Taf6, Ndufs1, Ndufaf1, Cox6b1, Hes1, Acaa2, Cmc2, Cd300c2, Mrpl42, Creg1, Lurap1l, Coq6, Trap1, Cox4i1
